Organism: Homo sapiens
Source: Enrichr library Gene Perturbations from GEO
Set type: genes differentially expressed after knockdown, knockout, mutation or overexpression of the named gene
Resource: http://www.ncbi.nlm.nih.gov/geo/

Up-regulated or higher (332):
ADA ADGRG1 AKR1B10 AKR1C2 AKR1C3 AKR1C4 AKR7A2 ALCAM ALDH18A1 ALDH1A1 ALDH2 ALDH9A1 ALS2 AMACR ANXA2P2 ASCL2 ASS1 ATP10B ATP5F1B ATP5F1E ATP5ME ATP5PB ATP5PD ATP5PO ATP6AP1
ATP6AP2 ATP6V1G1 ATRAID AXIN2 B2M BAAT BAMBI BCAT2 BMS1P1 BTG1 CALM2 CALM3 CALML3 CAPN5 CASP1 CCDC6 CD24 CD68 CDC42EP5 CDH1 CDH17 CDK2AP1 CDK4 CEL CIRBP
CISD1 CKMT1A CLCN7 CLDN15 CLDN3 CLINT1 COA3 COMMD7 COPB1 COQ8A COX4I1 COX5A COX5B COX6A1 COX6B1 COX6C COX7B COX7C COXFA4 COXFA4L3 CS CTSA CTSH CYBA CYC1
CYP27A1 CYP4F12 DAAM1 DAZAP2 DBI DCAF7 DDOST DECR1 DENND11 DGCR6 DGCR6L DSTN DUSP19 DUSP22 ECH1 ECHS1 EEF1G EEF2 EIF3E EIF3F EIF3K EIF3L EIF4A2 EIF4A3 ELAPOR1
ELF1 ELF3 EPCAM EPHX2 ERAP2 ERGIC3 ERMP1 FAM234A FAM3B FCGRT FLJ43681 FRAT2 FTH1 FTH1P3 FTL GALK1 GALM GCNT3 GHITM GJC1 GLRX5 GNPDA1 GNS GPX2 GSE1
GSTK1 GSTP1 GTF3A GTF3C5 H2BC12 H3-3A HADH HIGD2A HINT1 HMGCS2 HNRNPAB HSDL2 HSPA1B HSPB1 IDH1 IDH2 IMP3 IRF8 ITM2B ITPK1-AS1 JUND KCNH6 KCNK5 KCTD3 KHDRBS3
LAMA5 LGALS3BP LGALS4 LILRB3 LIPC LOC613037 LOC729603 LYZ MAOA MAP7 MDH2 MED20 MGST3 MLEC MLPH MPC2 MRPL33 MRPL50 MSH3 MSRB1 MTIF3 MUC1 MUC13 MYB MYL6
NBDY NDUFA1 NDUFA2 NDUFA3 NDUFB2 NDUFB3 NDUFB5 NDUFS5 NDUFS8 NOP53 NOTCH1 NPC2 NQO1 OARD1 ORC6 PABPC1 PCCB PDCD4 PDCD6 PDCD7 PDXDC1 PEBP1 PEPD PET100 PFDN5
PGAP3 PGD PGRMC1 PHGDH PIGT PIGY PIK3R2 PLA2G2A PLEKHS1 PPIC PRR15L PRSS23 PRXL2A PSAP PSMB10 PSME1 PSME2 PTGR1 PTPRF QPRT RAB11FIP1 RAB40B RAB40C RAMP2-AS1 RARRES1
RASL11A REEP6 RHOBTB3 RN7SL1 RNASE1 RNASET2 ROCK2 RPL10A RPL11 RPL12 RPL13A RPL13AP5 RPL15 RPL17 RPL19P12 RPL21 RPL21P28 RPL22 RPL23 RPL24 RPL26 RPL27A RPL3 RPL31 RPL36
RPL37A RPL38 RPL7A RPL9 RPS12 RPS13 RPS15A RPS17 RPS18 RPS23 RPS26 RPS26P11 RPS28 RPS3A RPS4X RPS6 RPS8 RRP7BP RXRA SCARB2 SDC1 SDHD SEMA6A SEPHS2 SERF2
SESN1 SF3B4 SH3BGRL2 SHCBP1 SLC25A5 SLC25A51 SLC25A6 SLC44A1 SLC71A3P SLC7A5 SMIM14 SMOC2 SNHG32 SNHG5 SPINK1 SPRR1A SRP14 SRP9 SSR4 STK39 SURF6 TCAF1 TFRC TGM3 TKT
TM9SF2 TMBIM4 TMED3 TMEM183BP TMEM230 TMEM238 TMEM51 TMPRSS2 TOMM7 TRIM2 TSC22D1 TSPAN3 TSPAN8 TTC3 TXN UBAC1 UBR4 UCP2 UNC93A UQCRBP1 UQCRFS1 UQCRHL UROS VDAC1 XPNPEP3
XTBD1 YWHAH ZFAS1 ZMAT3 ZNF430 ZNF674 ZNF876P

Down-regulated or lower (268):
AARS1, ACTB, ACTG1, ACTN4, ADAP1, ADM, ADORA2B, ADSL, ALDH3A1, ALDOA, ALDOC, AMY1C, ANP32B, ANXA1, ANXA2, AP2S1, ARHGEF2, AURKA, B4GALT5, BAIAP2L1, BCAP31, BHLHE40, BMP4, BMP7, BTBD16,
C19orf33, CA9, CALHM3, CAP1, CARHSP1, CAVIN3, CCNB2, CCND1, CCND3, CCT2, CCT7, CD81, CDC20, CDC37, CDCA7, CEBPB, CEMIP, CENPV, CFL1, CHCHD2, CHST15, CIB1, CKLF, CKS1B, CKS2,
CLEC11A, CLIC1, CMC2, COX17, COX8A, CREB3L2, CST3, CTNNA1, CTSB, DAD1, DARS1, DDIT4, DEDD2, DHX15, DNAJA1, DNAJB11, DNMT1, DPYSL2, EBNA1BP2, EBP, EFNB2, EGR1, EIF3I, EIF4A1, ENO1,
EPDR1, EPHB6, ERRFI1, ETFB, EVPL, EZR, F2R, FASN, FDFT1, FEN1, FERMT1, FGD5, FGF19, FLNB, FOXQ1, FSCN1, GAPDH, GJB2, GLRX, GNB1, GPI, GSTO1, H1-0, H2AZ1, H4C3,
HDAC1, HMGCR, HNRNPD, HPCAL1, HSP90AA1, HSP90B1, HSPA12A, HSPA5, HSPA8, HSPH1, IER3, IFNGR2, IGFBP4, ISG20, ITGB4, ITPKA, KLF2, KLK6, KRT19, KRT8, LAIR1, LASP1, LDHA, LDLR, LGALS1,
LGMN, LMNA, LPXN, LY6E, MALL, MANF, MCM3, MCM6, MIF, MRPL17, MYH9, MYL12B, NDRG1, NIBAN2, NKD2, NME1, NME1-NME2, NT5C, NUDC, NUP37, OAZ1, PAICS, PDIA6, PERP, PFKP,
PFN1, PGAM1, PGAM4, PGK1, PHLDA1, PIWIL1, PKM, PLEK2, PLIN2, POLE3, POLR2H, POMP, PON2, POTEF, PPA1, PRSS2, PRSS3, PSMB1, PSMB2, PSMB6, PSMB7, PSMC1, PSMC2, PSMC3, PTTG1,
PUF60, RAB5IF, RAC2, RACK1, RAN, RASSF7, RHOC, RPL18, RPL27, RPL35, RPLP2, RPN1, RPS14, RPS15, RPS21, RPS25, RPS5, RSL24D1, S100A10, S100A11, S100A16, S100A4, S100A6, S100P, SAT1,
SCD, SCNN1A, SDF2L1, SEC61G, SEPTIN9, SERPINB1, SERPINB5, SERPINE2, SHMT2, SLC16A3, SLC1A5, SLC20A1, SLC2A1, SLC35B1, SLC52A2, SLC75A1, SLIRP, SNHG6, SNRPA1, SNRPB, SOD1, SPINT2, SPRED1, SQLE, SRSF9,
STARD10, SYPL1, TACSTD2, TBCA, TECR, TFF3, TGFBI, TIMP1, TM4SF1, TM4SF5, TMCO1, TMED2, TMEM123, TMEM14A, TMEM62, TMSB10, TMSB4X, TNFRSF1B, TNFRSF21, TOMM40, TOMM6, TPI1, TPI1P2, TPM2, TPT1,
TRABD, TRIB1, TRIB3, TRMT112, TST, TUBA1A, TUBA1C, TUBB, TUBB4B, UBA52, UBB, UCA1, UGT1A1, WFS1, XBP1, YARS1, YBX3, YWHAZ

Set: BRAF Drug human GSE50791 sample 2542
Study: GSE50791
